# JUND KD HUMAN GSE50588 CREEDSID GENE 2812 UP

Organism: Homo sapiens
Source: ChEA3 benchmark signatures
Content: genes that go up after a single transcription factor is knocked out, knocked down or overexpressed (GEO study)

Genes (299):
ZDHHC14, FOXJ2, POLR2G, NR4A3, MYH9, SNAP29, ATP6V0E2, ALOX5AP, CERT1, SNORD46, PITPNM1, TGM2, GAP43, LUZP1, BTN3A1, LRRK1, NEFL, DOCK11, LYSET, SLC12A9, TRANK1, NAA38, PNKD, MMP7, PTPRCAP,
CAMKK2, P2RY11, SUPT4H1, ZNF264, SELL, EFNA1, TLR10, LGALS3, FCRL4, RGS2, MIDN, ZNF93, SPATS2L, DPM3, LTA, ISG20L2, AFF1, VPS29, ZMIZ1, LPCAT1, ASB8, ZMYND11, RETREG1, S100A13, MXD4,
GOLGA3, CAV1, FDX2, H1-1, GTF2H3, CD69, ZNF654, MT1F, RBPMS2, PIGC, TENT4B, PLSCR3, PIP4K2A, SSNA1, NDUFB2, FCRL5, DDX60, SCIMP, TOX2, SGK1, KDM4D, DYRK2, SLC43A2, NCAPD2, SMAGP,
C2CD2, IL13RA1, STEAP2, NDRG4, MKNK2, MPC1, VGLL4, STRBP, CLIP3, B3GALNT1, CSTB, WASF2, RSAD2, BMP2, BIK, IKZF1, CNNM3, FOS, CETN3, YAE1, NUP62, MIXL1, INKA1, EGR1, COMMD8,
SIPA1, ERH, GPER1, DOCK10, TEFM, BHLHE41, ACTR2, SLC35A4, LRRC61, TCF12, FCMR, CCND3, TNFRSF11B, BCL11A, WIPF1, CBX4, CRKL, SNTB1, S100A4, FLOT2, LETM1, TRAPPC1, UQCRH, ATP7A, ABLIM1,
RERE, DBT, CCR6, DBNDD1, CYFIP2, LRRC41, PDCD4, FRMD8, SUSD1, S100A11, NCF4, HCFC1, ITPKB, AGO1, ATP8B4, CYBRD1, A4GALT, PREX1, FAM81A, FKBP15, PRTFDC1, MAU2, PDIK1L, WAS, ST8SIA5,
SLC44A2, CREBRF, NRP1, ALDH2, TOP2B, ZNF358, SLC25A42, LACTB2, ACTN1, CMIP, BIRC6, SMARCC1, SCRN1, MILIP, SSH2, PIK3IP1, RNF123, CXCR3, IL16, GPR65, ATP5IF1, ATP5MC1, IPCEF1, RTL9, PDLIM5,
TTC9, SPRY2, FUT8, CREB1, MARF1, DCTN1, GUCY1A1, CHCHD5, DHRS4-AS1, LTB, RAB27A, TDRD1, ARHGAP9, RNF144A, BCL2, ZCCHC9, COG7, ZNF576, ENPP5, USF2, ZFP36, SLCO4C1, POLR2A, CCR1, TLR7,
ZNF432, PRICKLE1, SIGLEC10, ARL2BP, MTLN, RNF145, MORC2-AS1, FAM217B, MEF2C, UGCG, UQCR10, CRACR2B, ZNF395, NCKAP5L, TLN1, HOOK1, CD180, BLOC1S4, ZNF148, GMCL1, PSMD9, VPREB3, FBXW4, HMHB1, DCAF8,
CHD8, SEC14L1, MARCKSL1, RP2, SLAMF6, HEG1, CLECL1, ACP5, ZSWIM3, PDGFD, PON2, RPL37A, RPL8, TMEM70, FOXRED2, MRPS21, HELZ2, MED29, NR4A2, GPAT3, CA12, SNORD13, IRAG2, ASXL2, AP1S2,
TNFRSF21, LPAR5, ELP5, KLHL13, CNST, CACNB4, UPF3A, TNFSF11, FASTKD3, PRKD3, RGL1, GAPT, TASOR, ABI3, ENTREP3, DUSP2, FAM120A, SLC27A3, NOL12, NMI, CNN2, KLF2, ZNF503, BRK1, LYRM7,
FLVCR2, ITPR2, FAM13B, PUM1, SYPL1, DUSP1, SRRM2, IRAK3, ZNF430, UBE2O, TCHP, SNN, USP5, SMARCC2, PPDPF, MS4A7, RAB31, TMEM14A, MYLIP, TIMM8B, PHTF1, CD79B, RB1, UBE2D4
